Organism: Mus musculus
Source: Enrichr library RNAseq Automatic GEO Signatures Mouse
Set type: genes differentially expressed between conditions of a GEO RNA-seq study

Up-regulated or higher (250):
Zmat4, Mfsd2a, Obox6, Mtmr1, N4bp2l2, Ahcyl2, Aif1, Smim3, Fkbp5, Rin2, Eps15, Rnps1-ps, Hmga1b, Agt, Cav2, Ube2q2, Gm13498, Nrp1, Tcea1, Sema3a, Dock10, Capza2, Sphkap, Negr1, Serpini1,
Pkp2, Sult1a1, Zfp68, Lrat, Vamp7, Tagap, Abhd3, mt-Nd4l, Cfap20dc, Rtp1, Sod2, Syt10, Dnai3, Sdc4, Rnf19a, Top1, Cables1, Slc13a4, Calb1, Adamts9, Itih2, RP23-253I14.4, Prelp, Aqp4, Fmr1,
Fam180a, Ube2v2, Usp54, Ptgds, Elavl1, Ecm2, Luc7l3, Marcks, Ube2d3, S1pr1, mt-Nd4, Ppfia2, Heph, Lyve1, Cd109, Wasl, Cspp1, Zfp677, Zfp946, Cyp2j9, Prxl2a, Amd1, Plxnc1, Kcnv1, Etnppl,
Mob4, Gm14418, Igf2, Cldnd1, Fibin, Trpa1, H2-D1, Ogn, Gm8458, Ccdc43, Zbtb16, Ttpa, Gm15501, Aph1b, Rpl10a-ps1, Sh3bgrl, Lurap1l, Gm7785, Malt1, Thbs2, mt-Nd2, Tmsb4x, Txlng, Gm12693, Hnrnpa2b1,
Cfap46, Hey2, Zfp960, Dph6, Gjb6, Pigh, Acap2, Ly6c2, Ahcyl1, Gm6728, Azin1, Glipr2, Togaram1, Tram1, Cop1, Grp, Cp, Banp, Ptpn9, Gm3555, Ube2k, Adgrl4, Il1rap, Stard13, Lgalsl,
Magee2, Pik3c2b, Cd46, Zc2hc1a, Elovl5, Mc4r, Ezr, Mertk, Itga4, Txnip, C1ql3, Pcdhga3, Rps18-ps6, Kif2a, Capza1, Pter, Clybl, Fam171b, Gm9722, Ak3, Ndrg2, Tox3, Clvs2, Cdhr1, Lnx2,
Gpm6a, Scg2, Acsl3, Tprkb, Gpt2, Selenop, Ptpdc1, Hectd2, Dynlt3, Abcc9, Scn3b, Zfp786, Zfp933, Ugp2, Rac1, D5Ertd579e, F3, Hmgcs2, Kirrel2, Fam107a, Gfra2, Ly6c1, Acot11, Lrrn1, Ift57,
Ttll2, Zfp52, Htra1, Vbp1, Paqr8, Galnt1, Gm10263, Eif4a2, Rtraf, Aqr, Sms, Hif3a, Zhx3, Mmut, Hacd2, Slc6a20a, Gm7334, Gm17952, Lsm7, Mdc1, Pten, Snx1, Ranbp9, Nde1, Nostrin,
Gabra2, Slc4a4, Adamts20, Gpr22, Enpp5, Runx2, Hdgfl3, Xdh, Acss1, Rps27a-ps3, Ccn3, Rps2-ps10, Abi1, Tmem47, Gm12579, Ccdc80, Pip5k1b, Sgk1, Ifrd1, Agtr1a, Hapln1, Pyurf, Plpp6, Aass, Slc15a2,
Zranb2, Lin7c, H2-M5, Zfp975, Rit2, Bdnf, Cbr2, Pcdha6, GM28048, Gm5292, Zfp955a, Hadhb, mt-Co3, Srsf1, Snx25, Gm6368, Pcdh20, Gm21742, Rnf227, mt-Nd1, Paqr5, Selenbp2, Rpl15-ps2, Arhgef3, Klf9

Down-regulated or lower (250):
2310061I04Rik, 2810459M11Rik, Aars2, Aatk, Abcb8, Abhd16a, Abl1, Ablim2, Abtb2, Actb, Acvr2b, Adamts1, AI837181, Ap2a1, Apc2, Arap1, Arfgef2, Arfgef3, Asb16, AW822252, Azin2, Bahcc1, Bcl7a, Bcl9l, Begain,
Bin2, Brat1, Btg2, C1qtnf6, Cacna1a, Cacng8, Cadm4, Caskin1, Cbarp, Ccn1, Ccnd1, Cdc42ep1, Cdc42ep2, Cdk12, Cdk2ap1rt, Celsr2, Cenpb, Cfb, Chd5, Chpf, Chrdl1, Cic, Cldn5, Clip2, Col11a2,
Col9a3, Coq2, Cpne1, Crtc1, Csnk1g2, Cyp4f13, D8Ertd738e, Dact2, Dact3, Ddr1, Dennd1a, Dlgap3, Dmwd, Drc5, Dscaml1, Egr1, Egr2, Egr3, Egr4, Ehd1, Elfn2, Emc10, Epha6, Ephb2, Ephb3,
Epn1, Ets1, Evi5l, Fam163b, Fam171a2, Fam181a, Fam222a, Fastk, Fbxl16, Fbxo32, Flnb, Flot1, Flywch1, Fos, Fstl4, Ggn, Gm10146, Gm10232, Gm12978, Gm26992, Gm28539, Gm3362, Gm45234, Gm5620, Gm6565,
Gm8540, Gm9761, Gpank1, Gpc1, Grik5, Gse1, H2-Q4, H2-T24, Hcn2, Hmga1, Homer3, Hs6st3, Hspa1l, Hspbp1, Ier2, Igdcc4, Igsf9b, Insyn1, Ipo13, Iqsec1, Itga7, Jph3, Junb, Jund, Kctd17,
Kdm6b, Kdr, Kif21b, Kifc3, Kmt2d, Lama5, Lmcd1, Lmo1, Lmtk2, Lrp1, Lrrc20, Lypla2, Man2b1, Map1a, Map1s, Map2k2, Map3k10, Map7d1, Mbd3, Mdga1, Megf8, Mtcl2, Myh7, Myo18a, Ncan,
Neurl1a, Nfatc2, Nfic, Nfix, Arc, Notch1, Nr4a1, Nsun7, Otud7a, P4htm, Pacsin1, Pcdh1, Pcnt, Pcsk1n, Phc2, Pih1d1, Pitpnm1, Plag1, Plekhh3, Plekho2, Plppr3, Pola2, Potefam3a, Ppargc1b, Ppfia3,
Ppp1r16a, Ppp1r3f, Prr36, Prr5l, Prr7, Ptar1, Ptcd1, Radil, Rasd2, Rasgef1b, Rasl10a, Rbx1-ps, Rcc2, Rflnb, RP24-323I19.1, Rprml, Rps2, Rtraf-ps, Rusc2, Cabp1, Sapcd2, Scaf1, Sez6, Shroom3, Sipa1l3,
Slc12a9, Slc40a1, Smg9, Sox13, Sox9, Spen, Spry1, Sptb, Srcap, Srcin1, Srebf1, Stag3, Syne2, Szt2, Tbc1d9b, Tcf7, Tcte2, Tet1, Them6, Thpo, Tln1, Tmem198, Tmem260, Tmem59l, Tmem8b,
Tnk2, Tnrc18, Tomm40, Trem2, Trim59, Trpm2, Trpv3, Unc5a, Ushbp1, Usp21, Uvssa, Vash1, Vps37b, Vps51, Vps9d1, Vstm2b, Zbtb25, Zfhx2, Zfp219, Zfp646, Zfpm1, Zkscan1, Zkscan16, Zmiz1, Zswim4

Gene list: Mir-17-92 Cluster Anxiety Depression GSE83636 1
Study: GSE83636
